GPR62 knockdown 96h HA1E
Homo sapiens, Enrichr library L1000 Kinase and GPCR Perturbations

Set type: genes differentially expressed after knockdown, knockout, mutation or overexpression of the named gene
Resource: https://clue.io/

Up-regulated or higher (300):
WIF1, GPR39, MARK2, CRAT, NENF, ADSS2, CPSF4, UBE4A, TOMM70, CETN1, RNF114, WDR12, CYTH4, DDAH1, PCNP, CABP1, CMA1, VPS13B, CDA, ITGA2, NAALADL1, INHA, BUD31, SYN2, PPP1R9A,
NFKB2, PCBP4, CDC25A, NRBF2, PEG3, NYX, MID1IP1, DGCR6L, SLC1A2, EMX1, ERCC8, MAPK11, RPL13P5, MAPK10, PRPS1L1, PRKACG, SDAD1, TOX4, NCBP3, NCDN, MS4A5, JAKMIP2, KIF2A, ARF3, LRRC20,
KLHL9, PFKFB1, CACNA2D3, ADGRE1, ANKRD40, DHRS2, NEUROD6, CCNG2, FEZ2, KCNJ9, KLHL18, INPP4A, SPATA2, YWHAB, ALX3, KLHL26, CDK16, LMX1B, P2RY13, ITCH, RPS23, SATB1, WNT1, PTCD2, CABP5,
GPR137, PRKCH, GP9, KAT6B, UBE2B, NR2E1, CDC42EP2, PIK3C2B, WAPL, CHRNA6, CPVL, STXBP5L, EIF2B4, TSEN2, HIVEP2, MTMR12, RMND1, TRIM52, CACNB4, RPS18, CAMK2A, SPIDR, LCN2, NLK, PPT2,
SH3TC2, CREBBP, URI1, ACTR1A, SEPTIN8, IRF2, TGIF2, ZFR, MFF, DRAP1, LINC00342, RNF32, LYRM4, MMRN2, RGS3, TASOR, TMEM14B, SYT12, BEST1, QRICH1, SLC12A4, SFTPA2, OTUD4, PYY2, SNIP1,
CNTN2, IL10, EEF1A1, FER, PTPN14, GOLIM4, UTP25, PADI3, WTAP, UBQLN4, STK10, BSDC1, PDCD11, C2orf68, FOXJ3, CDK20, C12orf43, RTF1, COX10, EIF3H, SLC29A2, MMP16, KCNAB1, RPL28, NOL6,
GRAMD1B, OR1F2P, STX6, SLC39A9, BRAF, RWDD3, ADAM15, TGFB3, ATG3, ANO2, EPOR, WSB2, TULP1, ZFHX2, COQ8A, KIF15, DBH, FARS2, SGCG, PPP1R11, APBA1, TNNI3K, IGKV4-1, SIK2, ATXN2,
GADD45A, CDYL, JRK, DDX4, ZBTB6, SNRNP70, NAT9, PLA2G3, UTP14C, ACTR8, FAM90A1, RPL23A, ORC2, SLC68A1, ZSCAN12, DNAAF2, HMGA1, ZNF227, MVB12B, GSK3A, PIK3CD, GABRB1, NINJ2, DARS1, PRDM10,
PDE2A, FRMD1, CBX5, KHDC4, GAD2, APLP2, RIC8B, DAB1, KCNB1, KLF3, EPHA4, LIMS1, ASAP1, GPC5, UCP1, CHD5, UBC, MATN1, SRF, INSR, LRRC32, ABRAXAS2, GABRA3, ZFP30, LAMC2,
AP3B2, SPAG7, CSF2, ERBB3, MED27, CDH8, RFX1, ZNF197, ANKRD26, SLC7A2, UGDH, TLK1, RBBP9, EIF3F, TMEM8B, RPL41, CELA2A, ARHGAP22, RPRD1A, TAS2R16, PRAF2, PANK3, TEX261, HSD3B2, HS3ST1,
MT3, RAC2, IAPP, RYR3, IL2RB, KRT37, CAMKK2, H1-6, SYNJ2, SLC2A4RG, NRL, GNA13, CACNG3, PTPN11, LRRC3, MMP26, RPP40, JADE3, DDX31, CCL22, SLCO1A2, RPL9, DYRK2, RCHY1, IKBKB,
LOC100131510, KNOP1, PBX2, LAP3, CAPN7, SIN3B, ARL6IP4, MAP2K4, DPF2, HILPDA, ANKRD7, FBXO46, DENND4B, TMEM209, COA7, MST1L, PRMT2IP, ERI3, PCDHB13, SAMHD1, DDIT4, GBX2, PPP3CA, MOK, DBP

Down-regulated or lower (300):
HCG4B, USP3, PPAN, TSHR, QPCTL, RINT1, DHTKD1, MMP17, DLX6, TAGLN2, SHB, PRDM13, NDUFB4, ZBTB7B, HLA-DPA1, CNTNAP2, SH2B1, C5AR2, PRSS53, CAPG, MLL4, MED25, OCM2, GRIN2D, GH1,
FGF6, CCDC181, MDFI, ESR1, GNRHR, ULK4, MAPK9, RHOT2, SLC18A3, RPS24, MARCHF2, DLGAP2, FOXB1, CTAGE1, CD79A, CCT5, IFNA4, OR7E24, CDCA4, PTGDR2, RAVER2, OSBPL7, SLC34A1, DRICH1, SCAND2P,
ATP1B4, LOC100507009, GH2, ABO, TFDP2, IGHV5-78, MRPS31, MEOX2, CCZ1B, FOXO1, INVS, TRAPPC14, VEZT, GPR50, APBA3, LSR, WDHD1, MIA2, ARMC8, MAPK8IP3, PRPF39, TOR3A, HIF3A, STXBP2, CDK5RAP3,
BOK, PSME4, PIN1P1, ATP2A3, ATG4A, CFAP410, PCYT1B, DAP, GHSR, EPB41, REM1, DDX11, FGB, ADAM5, MPIG6B, P4HB, ADRA1A, ST20, VRK3, NDUFB7, ADAMTS7, RXFP3, NUDC, USP19, LOC257152,
SLC19A3, LCN1, ACOT7, MAGEB4, SCLY, RDH8, RPL34, ERBB2, RNF123, ANKRD13C-DT, CES1, SLC5A4, HR, POU3F4, NCLN, SMIM2, RPL19, ATP5F1E, SLIT3, MYO7B, OR7C1, SPAM1, PRUNE2, FILIP1L, ACTN4,
OR12D3, FURIN, CD81, TRPV2, TCF12, LLPH, COX17, COL6A1, THPO, PFN1, POU5F1P4, RFPL1, RAB17, CDC34, GP5, SNTB2, HAUS5, CENPI, APOL5, RPS4Y1, B4GALT7, NR2F6, NTN3, PLD2, HOXD9,
METTL25B, DZIP3, PPP1R3A, ARID5A, ADGRV1, TRAV8-3, GABRG3, P2RY10, ARL4D, CDX1, CUL9, MTMR1, N4BP3, PRDM9, BMP8B, SPRR2C, SBF1, PKD1L1-AS1, LRCH3, KCNN2, PGAM2, HEXA-AS1, CCL16, OR2J3, KIR3DL3,
CERS2, ALDH1B1, PRKD2, CCDC121, MCM5, ETV2, RPS19, SLCO1B1, ADAM20, PRKAA2, CLDN11, ERGIC3, MRPL23, TPT1, LOC100508797, TCF3, PTH1R, CNTN6, MSN, LY6G6D, OR3A2, RPS10, IL9, WDR62, ADCY10,
POU6F1, KATNB1, ITGA5, PLCH1, TBC1D29P, BPESC1, ZNF234, SCAF4, MMP24, RPL7A, KCNC2, RECQL4, TNFRSF4, LRFN3, RAD51B, SMO, ACADVL, MAP7, ASTE1, GPR132, MOGAT2, NMBR, IL36RN, GNRH2, CYB561,
DYSF, NEU2, KDM5B, ATP2B3, GPR157, PROCR, ADCYAP1R1, MORC1, SCUBE3, EMCN, ZSCAN9, DIAPH2-AS1, CCDC33, FKRP, E2F1, MAGEB3, MIR622, NCKIPSD, FGA, UBIAD1, BICRAL, RPN1, MYO1F, KERA, DGKZ,
SLC2A4, RAPGEF2, JPH2, GP6, EDN2, CA3, CNTNAP3B, SPARC, SLC52A2, LONP1, SGCB, CYP3A4, ZNF358, PPP1R13L, GABRP, ZNF205, ANKZF1, SEC22A, RCC1L, GJA5, ATP6AP1, ASL, TOP3A, USPL1, RAF1,
CDC25B, TRDN, RFC2, SPN, SLC6A2, HNRNPA3P1, GDNF, HDAC7, EGFL7, EIF2AK3, ISOC1, ART3, NUP93, SOX18, DGKQ, SLC35B1, LAMB4, CDH20, SCT, EHHADH, NR1I2, PPARA, KRTAP4-7, BCL2L1, CFL1
